Organism: Homo sapiens
Source: Enrichr library LINCS L1000 Chem Pert
Set type: genes differentially expressed after treatment with a drug or compound
Resource: https://clue.io/

Up-regulated or higher (180):
MAGI1, ALDOA, CLEC1B, NR1H2, PTPRF, RPS6KA1, BLTP1, CAPZA2, APOC4, DDB2, ADRA1A, HLF, KBTBD2, STK39, EPOR, PUS7L, CARD8, IFT122, HTR5A, CREB3L1, UBE2C, GYS1, LINC00472, ARL4A, HEBP1,
ENC1, DYRK2, KHSRP, KNG1, DUSP7, ACSF2, CEP76, WASHC3, IL21R, GGTLC1, PPP1R10, MAPK14, DNASE1L1, RNF167, CDC40, ENTPD4, NSUN5, HNRNPH3, ARHGEF3, AMHR2, PRKD3, CCDC106, STXBP1, CARD10, ACTB,
SNX11, AZGP1P1, MVB12B, DOCK10, CDC6, NUP214, FXR1, STAC, ARPC2, CLEC10A, ITSN1, ASF1A, DIPK2B, AKT3, PNMA2, OPHN1, LST1, ASCL3, GNL3L, ASB4, OASL, CCDC144A, FOXN3, ASGR2, SIRT3,
LIMCH1, CCDC102B, ATG9A, ELAVL2, LINC00312, USP1, CLEC2B, IMP4, CCHCR1, H2BC8, PCCB, LOC440434, ESR1, OPCML, BGN, NRF1, CACNA1G, LOXL1, SLCO5A1, ZXDC, ARID4B, FOXL1, BMP7, ASXL2, CD86,
ALOX5AP, JAK3, HRC, FERMT2, ETF1, PYCR3, AARS1, DCAF6, ALDH9A1, DGCR6L, CYLD, CNOT1, XYLB, AMACR, ABCC3, FOXC2, ARHGDIA, ADAP1, ANK1, LOC100508797, EBAG9, HADHA, CLDND1, TADA3, B3GALT1,
CA3, ANGPT2, ARHGAP28, MEAK7, RBMX, CEBPD, NOP14-AS1, DNAI2, LMAN2L, TFEB, CCR9, MYO1F, AMPH, HOOK1, P4HTM, DDIT4, IL16, ABCA1, DDX3X, GDF10, AHR, ATP2B2, HLTF, KCND3, CA4,
BRCA2, RTN3, MAPRE3, IL17RC, ALDH1L1, CCDC177, ATP5F1E, EPS8L1, CNPPD1, EIF3K, STAT3, OR2B2, APOE, PURA, ZNF430, ZWINT, TMEM59L, ACTL7A, ARMC6, CRH, DCTN1, HDAC6, BHLHE40, OGT, ZXDB,
ATF1, HEXB, SND1-IT1, H3C8, ATRX

Down-regulated or lower (165):
ACOT13, ADCY2, ADGRF5, ADRB2, ADSS2, AFF1, AGXT, AKR1C1, AKTIP, ALDH18A1, AMOT, ANKRD27, ANKRD36BP2, AOPEP, APAF1, APEH, APPBP2, ARHGAP1, ARHGDIB, ARHGEF40, ARTN, ASB1, ATAD2, ATP5MJ, ATP5PB,
ATP7A, ATP8A1, BABAM2, BBIP1, BCAT2, BCL7B, BCR, BEX4, BMP10, BMP15, BTN3A1, BZW1, C2CD2, CACNA1I, CACNB1, CALML4, CAMSAP1, CAPN1, CAPNS1, CASP10, CCDC88A, CCR1, CD47, CD6, CD7,
CD84, CD86, CDC14A, CDH18, CDH2, CDK2, CDKL5, CENPE, CFLAR, CGREF1, CIC, CLDN9, CNIH1, CNOT3, CNOT8, CNTLN, COL4A6, COL5A1, COL8A1, COMT, CPLANE1, CPS1, CUL4A, CXCR1, CYP2A6,
CYSLTR2, DAXX, DBH, DENR, DHRS2, DLG3, DLX4, DMWD, DOCK6, DPYD, DRAM1, DSCR4, DUSP4, EGFR, EHMT1, EIF4G1, ELMO1, ENOPH1, EPOR, ERBIN, ERG, ERG28, FERMT2, FGA, FGF18,
FGFR2, FRAT1, FRAT2, FTSJ1, FUBP1, GABRA5, GFI1B, GMIP, GNAS, GORASP2, GPATCH3, GPR25, GRK3, GSTA1, GTF2A1, GUCA2B, GULP1, GZMA, H2AC8, H2AZ2, HEG1, HGF, HROB, IFI44L, IL17RC,
IL1B, ITGB5, ITPKC, LDAH, LHFPL6, LYRM1, MYL9, NENF, NFE2L2, NIPSNAP1, NOS2, NOTCH2, OXCT1, PCLAF, POU5F1P4, PPAT, PPP2R5D, PRB1, PRKACA, PRKCD, PSMC6, PSME2, PSME3IP1, RPN1, SGCB,
SGF29, SLC37A4, SSBP2, STAT5B, TFDP1, TIMM17B, TSEN2, UBE3B, XK, ZDHHC6, ZNF821, ZNF839, ZNF862, ZSCAN18, ZSCAN2

Set: CPC006 HA1E 24H-4-demethoxydaunorubicin hydrochloride (65)-0.08
